Gene list: Metabolic Pathways Genes Enriched In Astrocytes Vs Neurons PMID17989291
Species: Homo sapiens
Database: Enrichr library HDSigDB Human 2021
Study: PMID:17989291
Set type: gene signatures collected for Huntington's disease research
Resource: https://www.hdinhd.org/

Genes (51):
SDHA, SDHC, GLUL, IDH3B, MDH1, GPI, ACO1, PYGL, FH, ALDOC, GPD1L, TPI1, IDH3A, SDHB, GLUD2, GPD2, PYGB, PGAM4, LDHB, PFKP, HK2, SDHD, CS, HK1, SLC25A12,
OGDHL, BPGM, G6PD, SUCLG2, GLUD1, UGP2, ENO1, SUCLA2, DLST, ACO2, SUCLG1, PFKL, PC, MDH2, ME1, GYS1, ALDOA, PYGM, PGK1, PFKM, OGDH, PKM, PGM1, GOT1, IDH3G,
PGAM1
